Organism: Homo sapiens
Source: Harmonizome dataset LINCS L1000 CMAP CRISPR Knockout Consensus Signatures
Set type: gene perturbation
Association: gene-gene associations by differential expression of gene A following perturbation of gene B
Measurement: gene expression by L1000 assay

Increased expression (250):
SLC38A1, DHRS2, TXNDC9, MT1M, COL14A1, ACSL1, AKR1B1, PCNA, SYNM, CFH, HSPB8, ANK2, SEMA3C, SMAD3, APOD, XIC, SFRP1, MATN2, BAG2, GNG11, PLA2G2A, GOLGA8A, RTN2, CAV1, ADGRL2,
CEP15, CFD, DES, PLOD2, ZFPM2, ADIRF, EFEMP1, AKR1B10, SCRG1, HHEX, MIR22HG, KRT7, DDR2, ATP1A2, TM4SF1, PENK, CHRDL1, ADAM9, THBS4, ARHGAP29, KRT23, CRYAB, SAMD4A, GLDC, WT1,
IGF2BP3, VEGFA, PDGFRL, NCAM1, FBLN1, PLTP, CXCL8, ABAT, STX4, MPDZ, SPRED2, RNPS1, ISLR, IL1R1, TGM2, CAV2, ZBTB16, PBX1, TUBB2B, IRS1, PROCR, IGFBP5, NEFH, FZD6, LAMA5,
LMO3, PFKFB3, DGKD, GATA6, SCPEP1, KANK1, TES, MFAP5, SLC19A2, ITGAV, TRIO, ANXA4, GOLGA8H, C3, PIGB, CYP1B1, OGN, NFASC, ZNF532, CCL20, SPART, MSANTD2, CKM, GPX2, TNFAIP6,
ZCCHC24, WWTR1, CXCL6, AKR1C2, WTAP, PLCE1, NOVA1, AKR1C1, CHD7, AMIGO2, DUOX2, QSOX1, ALOX15B, NIBAN1, LIMCH1, CHGB, CXCL1, IFRD1, CBS, ZBTB1, STK26, PEG3, ANPEP, GLS, NAV3,
MCUB, UNC50, SORBS1, ACSL4, ALOX5, SSPN, FABP4, MT1F, MCFD2, STC2, PCOLCE2, GBP2, ITGA3, ZNHIT6, CLGN, MT1E, CLU, GRIA2, AGR2, KLHL41, BEX1, ADIPOQ, MMP2, CD38, SPINK1,
GAS1, KCNAB1, CALB1, DRAP1, XCL1, PCDH17, ELF4, POGLUT2, TNFRSF25, MYBL1, MYBPC1, CDH2, CCNG2, LAMB1, VEGFC, JAG1, PDGFC, KCNJ16, TSPYL5, MEOX1, INPP4B, CRIM1, BACH2, BTG2, DMPK,
LACTB2, CD70, ARID4B, TWIST1, FOXO1, PFDN4, SVIL, RERE, SLC35G2, SDC2, SNAP25, GALNT10, PLS3, MT1G, PCDH9, AMOTL2, FADS3, PDGFD, TMBIM1, DUSP5, TNFAIP8, SLN, LRP1, PDLIM5, MSL1,
S100P, DNAJC6, ASNS, ACTC1, MAPK8IP3, TENT5A, UBR4, APMAP, ID4, TMED5, G0S2, EPHA2, NELL2, CIDEC, AKR1C3, COMT, LHFPL6, CYRIA, KYNU, CHAC1, SYT1, FNDC3B, ABCC10, TPCN1, KAT2B,
GSDME, SASH1, LAMA2, CPQ, NIT1, AOX1, PRKAR2B, SERPINB2, TNFRSF21, TMX4, PPL, MOK, TGFBR3, TMEM45A, PPARG, NCKAP1, GPRC5A, PANK2, CDKN2C, LYPD1, ZNF217, CFB, H2BC12, PGAP1, TENM1

Decreased expression (249):
CA2, MAP7, LTF, GALNT6, SCGB2A1, EIF5A, PAK1, PROM1, COG7, CDH1, KLF6, KRT5, ASRGL1, SERPINA1, EIF2S3, PRPF4, RPS4Y1, SERPINB9, ADD3, MAP2K6, CRK, CD52, NUSAP1, BBOX1, TUBB2A,
GANAB, CXADR, ESRP1, PLEKHA5, RGCC, RAB25, YWHAH, SIRT3, ZNF652, RAD23B, IGFBP2, EZR, NPIPB3, CASP2, EXPH5, CLDN10, HLA-B, SLC44A4, GNAQ, EPCAM, BPHL, H1-10, RXYLT1, MMP12, S100A7,
RNASE6, PDP1, MAGT1, BSPRY, IFITM3, LMNB1, RGS10, RSL1D1, S100A14, NKX3-1, SPON1, ADAM28, CD200, BCL11A, NQO2, EHF, EIF4B, MREG, ITGA6, SCGB1D2, ACP5, SPINK2, HEY1, ETFB, AQP3,
TCF7, SLC22A4, GLUL, SERINC5, DCAF10, AP1S1, ATP8B1, RPL14, POLE3, CLEC7A, ALDH5A1, ANXA6, JCHAIN, CRIP1, MYH10, GUSBP3, GRB14, COG2, SLC25A6, EPB41L4B, HLA-DQA1, SLC5A6, PTPN3, TFDP1, SMCO4,
CORO1C, LGALS2, CLDN7, IL6R, AKIRIN1, SAT1, CLNS1A, ARSL, TRMT2B, GPX4, TNFSF10, AQP9, UBE2G2, BAX, ZNF264, IFITM1, PDAP1, ST6GALNAC2, H1-0, SMARCD2, CLDN3, NRGN, LAMP3, YIPF5, OXA1L,
UBXN7, YME1L1, TUBB4B, DNAJC7, IL2RG, MRPS18B, AMACR, MYO1B, CPS1, SELL, GNPTAB, TFF1, RPS14P3, GRB7, RAB14, SET, ZKSCAN1, RAB4A, TADA2A, SHC1, CX3CL1, RBMX, DIPK1A, RASGRP1, R3HDM4,
IVNS1ABP, VNN1, GBA3, ANKS1B, CDS1, SPINK5, SLC25A46, TOMM20, SFTPC, SPR, NPR3, SPRR1B, PPID, OGFOD1, KLF4, IMPA2, CXCL12, ABHD17B, HNRNPA0, DAZAP2, TACSTD2, ABCF2, TXN, ANG, LRRC31,
PKP3, CHMP1B, RCBTB2, ATP5MC2, MSX1, CA12, KRT6A, LEFTY1, IRF6, GPI, UBE2S, AMH, MRPS2, PRMT1, PHB2, NARS2, MRPS16, IL17RB, SLC1A1, EEF2, LAPTM5, SLC2A3, NUTF2, ATP6V1A, HLA-DQB2,
TMEM63A, SKAP1, PSMB7, METRN, S100A8, FXYD2, CD99, MZB1, SLC17A5, GATC, NPM1, TPX2, SEC61B, SYK, EIF3I, DNTT, AKR7A3, ARG1, C4BPA, RRM2, SLC27A5, USP14, SLC3A1, CSNK1E, TEX10,
DSP, MRPL23, WFDC1, CAPZB, GLRX5, LIG1, USH1C, SLC31A1, F12, ECPAS, SPATS2, SPRING1, PCYOX1, PTBP3, KLHL27, KRT1, MPHOSPH8, RAB17, PADI2, CARHSP1, SLC47A1, MYCL, SIGIRR, SH3BP4

Gene set: SCN1B
sodium channel, voltage gated, type I beta subunit. Voltage-gated sodium channels are heteromeric proteins that function in the generation and propagation of action potentials in muscle and neuronal cells. They are composed of one alpha and two beta subunits, where the alpha subunit provides channel activity and the beta-1 subunit modulates the kinetics of channel inactivation. This gene encodes a sodium channel beta-1 subunit. Mutations in this gene result in generalized epilepsy with febrile seizures plus, Brugada syndrome 5, and defects in cardiac conduction. Multiple transcript variants encoding different isoforms have been found for this gene.[provided by RefSeq, Oct 2009] (NCBI Entrez Gene Database, 6324)
Link: https://ncbi.nlm.nih.gov/gene/6324
